Set: MCF7 ELLAGIC ACID 1ΜM 24H
Species: Homo sapiens
Database: Enrichr library Sciplex Drug Perturbation Signatures 2025
Set type: genes differentially expressed after treatment with a drug or compound
Resource: https://jaspar.elixir.no/

Up-regulated or higher (498):
ABHD2, ABL1, ABTB2, ACAP2, ACTG1, ADAM10, ADAMTS19, ADCY9, ADNP, AFDN, AGR2, AHI1, ALG13, ANKRD50, ANKS1A, AOPEP, AP1S3, AP2S1, APBB2, APP, ARFGEF3, ARID2, ARID4B, ARL6IP1, ARSD,
ARTN, ASTN2, ATG7, ATL3, ATMIN, ATOSA, ATOX1, ATP11C, ATP2A3, ATP5F1B, ATP5MC2, ATP6V0B, ATP6V1G1, ATP9A, ATRNL1, ATXN1, ATXN3, ATXN7, B3GALNT2, BABAM2, BASP1, BAZ1A, BAZ2B, BCAP31, BCAR3,
BCAS1, BCKDHB, BCL2, BCL7A, BMPR2, BRAF, CALCR, CAMSAP1, CASK, CASZ1, CBFA2T2, CCAR1, CCNB1, CCND1, CCS, CCT4, CD151, CD81, CDC42BPB, CDC42EP4, CELSR2, CEP55, CERS2, CHLSN, CHMP1A,
CHST15, CLPX, CLTB, CLTC, CMBL, CNOT6L, COBL, COL4A5, COPB2, COX7A2L, CPA6, CRIM1, CSDE1, CSNK1A1, CST3, CTCF, CTNNA1, CTSD, CYB5B, CYBA, CYTH1, DARS1, DCAF5, DCBLD2, DCUN1D1,
DDX41, DDX6, DENND4A, DENND5B, DGKZ, DHCR7, DIP2B, DLGAP3, DNAAF9, DNAJC7, DOCK9, DOK7, DOP1B, DRC4, DYNC1LI2, ECE1, ECHDC2, EEF1A2, EEF2, EEF2K, EFCAB14, EFL1, EIF4G3, ELAPOR1, ELAVL1,
ELOF1, ELOVL1, ELOVL6, ELP2, EMC4, EML2, EML4, EPC1, EPHA6, EPN2, EPRS1, ERBB3, ERBIN, ERC2, ERCC6, ERGIC1, ERRFI1, ESF1, ESYT2, EXOC6, FAM13B, FARP1, FARP2, FAU, FBXO22,
FBXW11, FBXW4, FHIT, FLNA, FOXO3, FRAS1, FTH1, FTSJ3, FXR1, GALNT18, GAPDH, GARNL3, GATAD2B, GCN1, GGA1, GK5, GNAS, GNB1, GPHN, GPR137, GTF2IRD1, GTF3C2, GULP1, H3-3B, HECW2,
HIP1, HIVEP2, HMCN1, HNRNPA1, HNRNPL, HNRNPU, HOOK2, HS6ST3, HSPB1, IFNAR1, IGFBP4, ILRUN, IMMP2L, IQANK1, IRS1, ITGAV, ITGB4, JARID2, JPT1, KAT6A, KDM5B, KIAA1671, KIF14, KIF16B, KIF21A,
KLHL24, KLHL36, KLHL8, KRT19, KRT8, KRTAP11-1, KTN1, L2HGDH, LARP1, LDAH, LGALS3, LGALS3BP, LIMS1, LMBR1, LMX1B, LOC112694756, LONP2, LRP1B, LRRFIP1, LRRFIP2, LSM7, LTAP1, LTBP1, LYPD6B, MAGI3,
MALRD1, MAN2A1, MAP2K4, MAP3K21, MAPK1IP1L, MAPKAP1, MCC, MCM9, METTL16, MGST1, MICU1, MIDN, MLLT3, MOSMO, MPP2, MPZ, MRPL13, MRPS18B, MSI2, MSL2, MTCH2, MTDH, MTSS1, MUC16, MXD4,
MYL12A, MYO10, N4BP3, NAALADL2, NACC2, NAV3, NBAS, NCOA3, NCOA4, NEO1, NFATC2, NFATC3, NICOL1, NINL, NMRAL1, NOL10, NOTCH3, NPNT, NPTN, NRAS, NRP1, NT5C3A, NUFIP2, NUP133, NUP43,
OLA1, OS9, OSBPL8, OSBPL9, OTUD7B, P4HB, PAIP2, PARD3, PARD3B, PCDH9, PCDHB16, PCMTD1, PDCD4, PDE4D, PDIA5, PDIA6, PEAK1, PGR, PHACTR4, PHB2, PHC3, PHF20, PIBF1, PIGL, PIK3C2B,
PITPNC1, PLCB1, PLEKHA5, PLEKHA7, PLIN3, PLOD2, PLXDC2, PMEPA1, PPDPF, PPL, PPM1D, PPP1R13B, PRCC, PRKAR2A, PRKRIP1, PRPF4, PRSS23, PSMA7, PTBP3, PTMS, PTPN1, PTPRK, PUM2, PUM3, RAB14,
RAB1A, RAB27A, RACK1, RAD51C, RALGAPA1, RALY, RBM3, RBM47, RBPJ, RECQL5, REPS2, RERE, REST, RHBDD2, RHOA, RHOBTB3, RILPL1, RITA1, RNF130, ROBO1, ROCK1, ROCK2, RPL10A, RPL12, RPL13A,
RPL15, RPL18, RPL18A, RPL28, RPL3, RPL30, RPL31, RPL34, RPL37, RPL37A, RPL39, RPL5, RPL6, RPL7A, RPLP0, RPLP1, RPN2, RPS12, RPS15, RPS16, RPS20, RPS23, RPS29, RPS5, RPSA,
RSL24D1, RSRC1, S100A11, SARS2, SATB2, SCARB2, SCYL2, SDC1, SDCCAG8, SDK1, SEMA3C, SEMA4B, SERF2, SETD2, SFXN1, SGCG, SGMS1, SH3D19, SHANK2, SHISA9, SIDT1, SIPA1L2, SIPA1L3, SIVA1, SLC11A2,
SLC1A1, SLC25A1, SLC25A12, SLC25A2, SLC25A21, SLC39A1, SLC39A11, SLC44A1, SLC7A1, SLC9A7, SLCO3A1, SLIRP, SMARCA4, SOX4, SP3, SPAG9, SPATS2, SPIRE1, SQSTM1, SRFBP1, SS18L1, SSBP2, SSR4, ST14, STAG2,
STC2, STX16, STYXL1, SULF2, SVIL, SYNGR2, SYNJ2BP, SYNPO2, SYT10, TANC2, TAOK3, TASOR2, TBC1D9B, TDRD3, TESK2, TET2, TFDP1, TFPI, THRB, THSD4, TIAM2, TJP1, TMEM116, TMEM248, TMSB10,
TNIP1, TNRC6B, TNRC6C, TOM1L2, TOMM34, TOP1, TPRN, TRAK1, TRIM33, TRPM7, TTC28, TTC3, TUBD1, TXNIP, TXNRD1, UBA1, UBE2G1, UBE2R2, UBL4A, UBR5, UBXN2A, UGGT2, ULK4, URM1, UST,
VCP, VEZT, VIRMA, VPS35L, VSIG10, WAPL, WDR48, WIPF1, WIPF2, WSB1, WWP2, YY1AP1, ZBTB38, ZCCHC7, ZDHHC12, ZFX, ZKSCAN1, ZMYM5, ZMYND8, ZNF148, ZNF33A, ZNF516, ZNF804B

Down-regulated or lower (499):
ABCA12, ACTN4, ACTR2, ADAR, ADARB1, ADCY1, AFG2A, AK1, AKAP10, AKAP13, ANK3, ANKRD11, ANKRD17, APLP2, APPBP2, AREG, ARHGAP11B, ARHGAP17, ARHGAP24, ARHGAP35, ARPC3, ASAP1, ASH1L, ASPM, ATAD2,
ATIC, ATP2B1, AUTS2, B4GALT1, BAG3, BAZ1B, BCAS3, BCAS4, BICRAL, BLTP3A, BPTF, BRCA1, BRCA2, BRD4, BRIP1, BTBD9, BTRC, BZW2, CA12, CACNA1C, CADM1, CALR, CAPZB, CBL, CBX5,
CCDC7, CCN5, CCNI, CCNT2, CCSER1, CCT6A, CD2AP, CDK12, CDYL, CEMIP2, CENPF, CENPK, CENPP, CEP128, CEP78, CHCHD3, CHD4, CIP2A, CKAP2, CLIP1, CMC2, CNOT10, COG4, COMMD2, COP1,
CORO7-PAM16, COX6C, CPLANE1, CPT1A, CREBBP, CRYBG1, CTNND2, CUX1, CYB561, CYFIP1, CYP20A1, CYRIB, DAAM1, DCAF10, DCDC2, DCTN4, DEK, DHFR, DHX57, DIDO1, DLGAP5, DMXL1, DNAJB1, DNAJB14, DNAJC1,
DNAJC2, DNMBP, DPY19L3, DPY19L4, DRAM1, DSPP, DST, DSTYK, DTNA, DTNB, DYNLL2, EEA1, EIF2AK2, EIF3A, EIF3H, EIF5AL1, EIF5B, ELF2, EML5, EMP2, ENOSF1, ENOX2, EP400, EPB41L2, EPS15L1,
ETFA, EVL, EXOC6B, FAM168A, FANCA, FCHSD2, FER, FGD4, FN1, FOXJ3, FOXK1, FOXP1, FRMD5, FRYL, FTO, FUT8, FZR1, GABPB2, GALNT1, GATA3, GBE1, GFRA1, GNGT1, GNL3L, GOLGA2,
GOLGB1, GPD2, GPR107, GRHL2, GSK3B, GTF3C4, HACD2, HAGH, HAT1, HDGF, HERC4, HIF1A, HLA-E, HNRNPH3, HNRNPR, HPS5, HS6ST1, HSDL2, HSF1, HSP90AA1, ICMT, IFI6, IGBP1, IGF1R, IGFBP5,
INF2, INO80D, INPP4B, INTS1, INVS, IPO9, IQCB1, IQGAP1, ITFG1, ITPR2, IWS1, JMY, JUN, JUP, KCNK6, KDELR2, KIAA1549, KIF20B, KIF23, KLF3, KMT2C, KPNA6, KPNB1, LARGE1, LARP1B,
LATS1, LCORL, LDLR, LRBA, LRIG1, LRMDA, LRP10, LRP8, LSM14A, LTO1, LYPLA1, MACROD2, MAP3K14, MAP3K2, MAP7, MAPK8, MAPKAPK2, MAST2, MB21D2, MBD5, MBNL1, MBTD1, MCCC2, MED13L, MESD,
MGAT5, MKI67, MKLN1, MLLT10, MPHOSPH10, MPP7, MRTFA, MTG2, MTMR12, MTMR6, MYB, MYBL1, MYH14, MYO5A, NALF1, NASP, NAV1, NCAPG2, NCOR1, NDC1, NDUFAF6, NDUFS4, NECTIN2, NEDD4L, NEDD9,
NF1, NFE2L1, NFIB, NHS, NIN, NIPBL, NONO, NOS1AP, NPLOC4, NR2F2, NRBP1, NRCAM, NRG3, NSD1, NSD2, NSMCE2, NUCKS1, NUDT19, NUDT5, NUP205, NUP210, NXNL2, ORC3, PABPC1, PARD6B,
PARN, PARP14, PARP6, PBX1, PBX3, PCLAF, PCLO, PCM1, PCNT, PCYOX1, PDIA4, PDS5B, PFDN4, PGK1, PHLPP1, PIGU, PIK3R1, PKN2, PKP4, PLEKHA6, PLOD3, POU2F1, PPFIA1, PPIB, PPIG,
PPM1H, PPM1L, PPP1R12B, PPP2R2A, PRICKLE2, PRIM2, PRKCA, PRKCE, PRKDC, PRLR, PRPF6, PRRC2B, PSEN1, PSMD12, PSMD2, PSPC1, PTBP2, PTCD3, PTGES2, PTPN2, PTRH2, PURB, R3HDM2, RAB11FIP1, RAB22A,
RAB28, RAB6A, RAB7A, RABEP1, RAD51B, RAD9A, RALGPS2, RANBP17, RAPGEF1, RBM39, RBPMS, RC3H2, RDH11, RDX, RERG, RET, RGS6, RNASE1, RNASE3, RNF115, RNF13, RNF38, RPL26, RPL36A, RPL4,
RPS4X, RPS6KB1, RRP1B, RTN3, SAMD12, SAMD4A, SCAF8, SCAPER, SEC11A, SECISBP2, SENP2, SENP6, SEPTIN6, SETD5, SETX, SEZ6L2, SF3B1, SFPQ, SFSWAP, SFTPA2, SFXN2, SHROOM3, SIAH2, SIPA1L1, SKAP2,
SLC19A1, SLC24A3, SLC25A25, SLC35B1, SLC35E1, SLC39A6, SLC3A2, SLC6A14, SLC6A4, SMAD3, SMC4, SMG1, SMG6, SMURF1, SMYD3, SMYD4, SND1, SNX6, SON, SPIDR, SPTBN2, SPTLC2, SREBF1, SREBF2, SRPK2,
SRRM1, SRRM2, SSR1, STARD13, STIL, STK24, STK39, SUCO, SUPT16H, SUPT5H, SUPT6H, SYAP1, SYCP2, SYNE2, SYT1, SYTL2, TAC4, TAF3, TAF7, TAPBP, TARBP1, TBC1D5, TBC1D9, TBX2, TCERG1,
TCF7L2, TENT4A, TFF1, TGFBRAP1, TGOLN2, TMEM131, TMEM245, TMEM87B, TMPRSS4, TMTC2, TMX1, TNPO1, TNRC18, TPM1, TPM3, TPM4, TPR, TRA2B, TRAPPC12, TRAPPC9, TRIM28, TRIM37, TRIM44, TRIM56, TRIP11,
TRIQK, TRPS1, TUBB, TUFM, TUT7, TYW1B, UBAP2, UBAP2L, UBE2E2, UBE2E3, UBE2G2, UBE4B, UBL3, UBR4, UGDH, UNK, USP14, USP32, USP54, USP7, VAC14, VASP, VCL, VMP1, VPS13A,
VPS13B, WASF2, WASHC5, WDHD1, WDR35, WDR4, WNK1, WWOX, WWP1, XBP1, XRN2, YAP1, YWHAZ, ZBTB35, ZBTB7A, ZC3H7B, ZCRB1, ZFAND3, ZFAND6, ZHX3, ZNF106, ZNF277, ZNF398, ZNF609
